Organism: Homo sapiens
Source: Enrichr library HDSigDB Human 2021
Set type: gene signatures collected for Huntington's disease research
Resource: https://www.hdinhd.org/

Genes (284):
ABLIM2, ABRA, ACAN, ACLY, ADAM23, ADCY9, ADPRHL1, ADRA1D, AHNAK2, AIM2, ALKAL2, ALPK1, ANKEF1, ANO5, ANXA2, ANXA2P2, ARHGEF3, ASAP3, ASB13, ASPHD1, ASPNAT, ATP2B1, ATP2B3, BAG3, BCOR,
BTNL9, CABP1, CABP7, CACNA1H, CACNA2D3, CALCA, CARD9, CCDC184, CCDC42, CCL11, CCL13, CCL8, CD151, CD24, CDCA2, CDH12, CDHR1, CDR2L, CELSR1, CENPK, CENPU, CFAP61, CGA, CHAT, CHRNA2,
CIDEA, COTL1, COX7A1, CPLX1, CPT1A, CTSZ, CYP24A1, DENND1B, DGKD, DOK7, ECEL1, EIF5A2, EMC10, EPB41, EPB41L3, EPHA6, EPHX4, EPN3, EPPK1, ESRRA, ESRRG, EYA1, FABP3, FAM13A, FAM167B,
FGF18, FGF9, FMN1, FNDC4, FSTL4, GLRX2, GNAL, GNG12, GPAT3, GPNMB, GRAMD1B, GUCY1A2, HAPLN4, HCN1, HEBP2, HSPB6, HSPB7, HSPB8, IDH3G, IGFBP2, IGLON5, IGSF21, INSL3, IRX6, ISL1,
ITGA7, JAK1, KCNA1, KCNA3, KCNAB1, KCNC4, KCNJ14, KCNJ3, KCNK1, KCNK12, KCNK15, KCNMA1, KCNN1, KCNS1, KIF5A, KLK7, LAG3, LANCL3, LCN15, LCP1, LGALS8, LGI3, LHX6, LMAN1L, LMO1,
LONRF1, LRP5, LRRC38, LRRC49, LRRC52, MAP3K9, MARCHF3, MAST1, MCAM, MLIP, MMEL1, MNX1, MPP3, MTHFD2, MYBPC3, NCOA7, NDEL1, NEFH, NEFL, NEFM, NEURL1B, NPHP4, NPR3, NRP1, NXPH3,
OR10G2, OXR1, P2RX6, P2RY2, PALM3, PAQR9, PATJ, PCBP3, PCDH12, PCNX2, PDGFD, PDK3, PHF12, PHLDA2, PHYHIP, PIM1, PIMREG, PLA2G3, PLCD4, PLEKHG5, POMGNT2, PPM1E, PPM1J, PPP1R14C, PPP1R1C,
PPP4R4, PRKAG2, PRPH, PRPS2, PRSS1, PRSS12, PRSS2, PRSS3, PRSS3P2, PRUNE2, PTPN3, PTPN4, PVALB, RAB3D, RASGEF1B, RERG, RFPL1, RFPL2, RFPL3, RFPL4A, RFPL4AL1, RGS7BP, RHOBTB2, RIMKLA, ROM1,
RXRG, RYR2, S100A10, SCN1B, SCN4B, SCN8A, SEL1L3, SEMA5B, SEMA7A, SGPP2, SH3GL2, SHC3, SHD, SIGIRR, SLC16A6, SLC16A7, SLC18A3, SLC20A1, SLC35F2, SLC35F3, SLC45A4, SLC47A1, SLC47A2, SLC5A7, SLC67A1,
SLC7A14, SLIT3, SNCG, SNN, SNTG2, SOHLH1, SPATS2, SPP1, SPSB1, SPTSSB, ST8SIA4, ST8SIA5, STAC2, STC2, SUSD2, SV2C, SYNE4, SYT2, TCIRG1, TDRD1, TESC, TIFA, TINCR, TLCD3B, TLL1,
TM6SF1, TMEM120B, TMEM176A, TMEM176B, TMEM70, TMTC1, TMX4, TNFRSF12A, TNS1, TOMM34, TPD52L1, TRHR, TRIM36, TTC39A, TTC39C, TYRP1, ULBP1, ULBP2, ULBP3, UTS2, VAMP1, VANGL1, VAT1L, VN1R4, VSTM2A,
WNT11, WNT7B, XK, YWHAH, ZFYVE28, ZMAT4, ZNF385B, ZNF541, ZNF697

Set: Markers Of Trochlear Nucleus In Mesencephalon PMID22996553
Study: PMID:22996553
